# CRCGN012_HEPG2_24H:J18

Organism: Homo sapiens
Source: Harmonizome dataset Carcinogenome Chemical Perturbation Carcinogenicity Signatures
Set type: small molecule perturbation
Association: gene-small molecule perturbation associations by differential expression of gene following small molecule perturbation
Measurement: gene expression by L1000 assay

DMSO perturbation at 24 h in HEPG2 (Carcinogenome)

Increased expression (27):
- INPP4B (inositol polyphosphate-4-phosphatase type II B)
- RPL39L (ribosomal protein L39 like)
- E2F2 (E2F transcription factor 2)
- PNKP (polynucleotide kinase 3'-phosphatase)
- CCL2 (C-C motif chemokine ligand 2)
- UBQLN2 (ubiquilin 2)
- TAC4 (tachykinin precursor 4)
- MAMLD1 (mastermind like domain containing 1)
- CSK (C-terminal Src kinase)
- TIAM1 (TIAM Rac1 associated GEF 1)
- CASP2 (caspase 2)
- CBR1 (carbonyl reductase 1)
- NOSIP (nitric oxide synthase interacting protein)
- RXYLT1 (ribitol xylosyltransferase 1)
- GARRE1 (granule associated Rac and RHOG effector 1)
- IKZF1 (IKAROS family zinc finger 1)
- IKBKE (inhibitor of nuclear factor kappa B kinase subunit epsilon)
- SNX17 (sorting nexin 17)
- CYCS (cytochrome c, somatic)
- RECK (reversion inducing cysteine rich protein with kazal motifs)
- ADGRE5 (adhesion G protein-coupled receptor E5)
- SCRN1 (secernin 1)
- GCH1 (GTP cyclohydrolase 1)
- RRAGA (Ras related GTP binding A)
- CEPT1 (choline/ethanolamine phosphotransferase 1)
- ADA2 (adenosine deaminase 2)
- DIPK1A (divergent protein kinase domain 1A)

Decreased expression (36):
- GDF15 (growth differentiation factor 15)
- GNAS (GNAS complex locus)
- CCDC86 (coiled-coil domain containing 86)
- CNDP2 (carnosine dipeptidase 2)
- PPP2R3C (protein phosphatase 2 regulatory subunit B''gamma)
- FASTKD5 (FASTK mitochondrial RNA regulator 5)
- LDHD (lactate dehydrogenase D)
- POLR2I (RNA polymerase II subunit I)
- SLC35F2 (solute carrier family 35 member F2)
- CCNB2 (cyclin B2)
- UGDH (UDP-glucose 6-dehydrogenase)
- TBCB (tubulin folding cofactor B)
- PCNA (proliferating cell nuclear antigen)
- RGS2 (regulator of G protein signaling 2)
- THAP11 (THAP domain containing 11)
- ARID5B (AT-rich interaction domain 5B)
- IPO13 (importin 13)
- FABP5 (fatty acid binding protein 5)
- COX6B1 (cytochrome c oxidase subunit 6B1)
- ZNF146 (zinc finger protein 146)
- ATP6V1D (ATPase H+ transporting V1 subunit D)
- HSD17B11 (hydroxysteroid 17-beta dehydrogenase 11)
- LIN37 (lin-37 DREAM MuvB core complex component)
- FBRS (fibrosin)
- CAPNS1 (calpain small subunit 1)
- RBM42 (RNA binding motif protein 42)
- CANT1 (calcium activated nucleotidase 1)
- PSMD8 (proteasome 26S subunit, non-ATPase 8)
- HSPB6 (heat shock protein family B (small) member 6)
- RNF40 (ring finger protein 40)
- SUPT5H (SPT5 homolog, DSIF elongation factor subunit)
- ADRM1 (ADRM1 26S proteasome ubiquitin receptor)
- ABCF3 (ATP binding cassette subfamily F member 3)
- RPRD2 (regulation of nuclear pre-mRNA domain containing 2)
- THYN1 (thymocyte nuclear protein 1)
- LRFN3 (leucine rich repeat and fibronectin type III domain containing 3)
